Organism: Homo sapiens
Source: Harmonizome dataset NIBR DRUG-seq U2OS MoA Box Gene Expression Profiles
Set type: drug perturbation
Association: gene-drug perturbation associations by differential expression of gene following drug perturbation
Measurement: gene expression by RNA-seq

Increased expression (6):
- GAPDH (glyceraldehyde-3-phosphate dehydrogenase)
- TUBB4B (tubulin beta 4B class IVb)
- RHOG (ras homolog family member G)
- MRPS11 (mitochondrial ribosomal protein S11)
- UBC (ubiquitin C)
- CDC20 (cell division cycle 20)

Decreased expression (2):
SH3GL1, SAFB

Gene list: BE-29-HA72_0.1uM
Dose=0.1uM, Ifosfamide (Novartis, 3690)
Link: https://pubchem.ncbi.nlm.nih.gov/compound/3690
